BRD-K89930444_-666_A375_6.0_h_10.0_um
Homo sapiens, Harmonizome dataset LINCS L1000 CMAP Signatures of Differentially Expressed Genes for Small Molecules

Set type: small molecule perturbation
Association: gene-small molecule associations by differential expression of gene following small molecule perturbation
Measurement: gene expression by L1000 assay

Increased expression (84):
ATF3, ACSM3, SHMT2, DDIT4, HSPA6, HNRNPDL, PHGDH, FTH1, SQSTM1, HMOX1, PNKP, ABAT, TAF1D, SLC7A11, FHL2, GADD45A, SLC38A1, S100A12, INHBA, ASNS, CXCL8, ATF4, IL1RAP, XBP1, NEAT1,
DDAH1, MYC, NUP58, TNNT1, COMP, CCNB1IP1, GARS1, PDGFA, CLDN3, TIMM9, SARS1, PMAIP1, HERPUD1, EGR1, MTHFD2, MME, NFKBIA, PDGFRL, PFKFB3, BNIP3, CD55, VNN1, MT1G, IGFBP2, CCL20,
TXNRD1, HEPH, CEBPG, YARS1, TMEM176B, GADD45B, STC2, ETS1, UPP1, DDIT3, CXCL2, DUSP6, NUPR1, TSC22D1, NFIL3, CELF2, RELB, LARP6, BNIP3L, ARHGEF2, 1060P11.3, H1-0, CMAHP, EPRS1, BIRC3,
CARS1, ADRB2, MYB, IFRD1, TNIP1, AARS1, RRP12, PELI1, IGFBP3

Decreased expression (37):
- ADH1B (alcohol dehydrogenase 1B (class I), beta polypeptide)
- AURKA (aurora kinase A)
- CCNF (cyclin F)
- CDC42EP4 (CDC42 effector protein 4)
- COL3A1 (collagen type III alpha 1 chain)
- CTSC (cathepsin C)
- CXCL9 (C-X-C motif chemokine ligand 9)
- DEFB1 (defensin beta 1)
- DUSP4 (dual specificity phosphatase 4)
- FABP4 (fatty acid binding protein 4)
- FABP5 (fatty acid binding protein 5)
- FAM3C (FAM3 metabolism regulating signaling molecule C)
- FASTKD5 (FASTK mitochondrial RNA regulator 5)
- FLRT3 (fibronectin leucine rich transmembrane protein 3)
- GJA1 (gap junction protein alpha 1)
- GNAS (GNAS complex locus)
- GPATCH8 (G-patch domain containing 8)
- GPNMB (glycoprotein nmb)
- HEY1 (hes related family bHLH transcription factor with YRPW motif 1)
- HPGD (15-hydroxyprostaglandin dehydrogenase)
- KIF20A (kinesin family member 20A)
- MEIS1 (Meis homeobox 1)
- MEIS2 (Meis homeobox 2)
- NTS (neurotensin)
- NUP62 (nucleoporin 62)
- PAIP1 (poly(A) binding protein interacting protein 1)
- RBP1 (retinol binding protein 1)
- RPS4Y1 (ribosomal protein S4 Y-linked 1)
- SERPINB3 (serpin family B member 3)
- SRGN (serglycin)
- STC1 (stanniocalcin 1)
- TOP2A (DNA topoisomerase II alpha)
- TUBB (tubulin beta class I)
- TUBB3 (tubulin beta 3 class III)
- TUBB4B (tubulin beta 4B class IVb)
- UPK1B (uroplakin 1B)
- ZMIZ1 (zinc finger MIZ-type containing 1)
